# LJP006 SKBR3 24H-alvocidib-10

Organism: Homo sapiens
Source: Enrichr library LINCS L1000 Chem Pert
Set type: genes differentially expressed after treatment with a drug or compound
Resource: https://clue.io/

Up-regulated or higher (124):
TNFAIP3, IGFBP2, CTSZ, MT1E, PLBD1, MT1F, LAMA3, AHSG, GOLM1, CFLAR, IFRD2, PTER, G0S2, WNT5A, DEPTOR, OSMR, CCL5, SFRP1, CEP70, FOLR1, CYBRD1, CXCL8, ERBB4, CTSV, TFPI2,
MECOM, TLE2, TPM2, MAOA, SPARCL1, OLFM4, DUSP6, FBN1, TSPAN6, NQO2, CAV1, LAMP3, YPEL5, BCAT1, IL2RG, WWTR1, MARCHF6, COPA, CCN2, SRPRA, IFITM3, ZNF91, ADH1B, COL4A5, KRCC1,
LAMC2, MXI1, COL1A2, EPHA3, LOX, EZR, NIBAN1, XIST, PTGS1, HACD1, MXRA7, CKB, PCK1, SLC26A2, AAMDC, GNAI1, PLS1, IRS1, TXNIP, CFD, IFITM1, EGR1, ZIC1, LRRC17, RBP4,
DSP, CD3D, CST7, RCBTB2, PIK3R1, THBS4, ROBO1, SCARB2, ATP2C1, ADA, CP, STK39, GSN, ADD3, APOA2, EXPH5, NME4, TGOLN2, ITM2A, CADM1, CTNNAL1, EREG, PERP, ITGA4, STC1,
WSB1, HP, TRBC1, CAPG, HCLS1, LTBP1, CAV2, CCL20, BID, ALDH5A1, HOMER3, DST, TF, IFITM2, ZBTB38, F2RL1, MICB, IGFBP7, FOXC1, TSPAN1, UBXN4, FABP5, FHL1, DSE

Down-regulated or lower (95):
- ACTB (actin beta)
- ADGRG2 (adhesion G protein-coupled receptor G2)
- ADO (2-aminoethanethiol dioxygenase)
- AHNAK (AHNAK nucleoprotein)
- AKR1B10 (aldo-keto reductase family 1 member B10)
- ALCAM (activated leukocyte cell adhesion molecule)
- ARPP19 (cAMP regulated phosphoprotein 19)
- ATP1B1 (ATPase Na+/K+ transporting subunit beta 1)
- B4GALT5 (beta-1,4-galactosyltransferase 5)
- BAG3 (BAG cochaperone 3)
- BMP7 (bone morphogenetic protein 7)
- CA2 (carbonic anhydrase 2)
- CALML3 (calmodulin like 3)
- CANT1 (calcium activated nucleotidase 1)
- CASC3 (CASC3 exon junction complex subunit)
- CCDC47 (coiled-coil domain containing 47)
- CCNA2 (cyclin A2)
- CDC20 (cell division cycle 20)
- CDC25B (cell division cycle 25B)
- CDK1 (cyclin dependent kinase 1)
- CEBPB (CCAAT enhancer binding protein beta)
- CIRBP (cold inducible RNA binding protein)
- CKS1B (CDC28 protein kinase regulatory subunit 1B)
- CMAHP (cytidine monophospho-N-acetylneuraminic acid hydroxylase, pseudogene)
- CSE1L (chromosome segregation 1 like)
- CSTF1 (cleavage stimulation factor subunit 1)
- CYP1B1 (cytochrome P450 family 1 subfamily B member 1)
- DNAJB1 (DnaJ heat shock protein family (Hsp40) member B1)
- E2F2 (E2F transcription factor 2)
- EIF4A1 (eukaryotic translation initiation factor 4A1)
- FKBP1A (FKBP prolyl isomerase 1A)
- FOXJ3 (forkhead box J3)
- GATA2 (GATA binding protein 2)
- GCH1 (GTP cyclohydrolase 1)
- GPX2 (glutathione peroxidase 2)
- HMGB2 (high mobility group box 2)
- HSP90AA1 (heat shock protein 90 alpha family class A member 1)
- HSPA1A (heat shock protein family A (Hsp70) member 1A)
- HSPA8 (heat shock protein family A (Hsp70) member 8)
- HSPH1 (heat shock protein family H (Hsp110) member 1)
- INHBB (inhibin subunit beta B)
- INTS3 (integrator complex subunit 3)
- KLF4 (KLF transcription factor 4)
- KRT23 (keratin 23)
- KRT7 (keratin 7)
- LIMCH1 (LIM and calponin homology domains 1)
- MALT1 (MALT1 paracaspase)
- MELK (maternal embryonic leucine zipper kinase)
- MRPS30 (mitochondrial ribosomal protein S30)
- MSL1 (MSL complex subunit 1)
- MSMB (microseminoprotein beta)
- NBN (nibrin)
- NET1 (neuroepithelial cell transforming 1)
- NOP56 (NOP56 ribonucleoprotein)
- NPY1R (neuropeptide Y receptor Y1)
- NR2F6 (nuclear receptor subfamily 2 group F member 6)
- NUCKS1 (nuclear casein kinase and cyclin dependent kinase substrate 1)
- NUP62 (nucleoporin 62)
- OPN3 (opsin 3)
- PCNA (proliferating cell nuclear antigen)
- PLA2G4A (phospholipase A2 group IVA)
- PLK2 (polo like kinase 2)
- PNP (purine nucleoside phosphorylase)
- PPIF (peptidylprolyl isomerase F)
- PSMD3 (proteasome 26S subunit, non-ATPase 3)
- RAD23B (RAD23 nucleotide excision repair protein B)
- RAE1 (ribonucleic acid export 1)
- RBM47 (RNA binding motif protein 47)
- RNPS1 (RNA binding protein with serine rich domain 1)
- RPL27A (ribosomal protein L27a)
- RPL38 (ribosomal protein L38)
- SCAND1 (SCAN domain containing 1)
- SDHC (succinate dehydrogenase complex subunit C)
- SEPTIN9 (septin 9)
- SNRPE (small nuclear ribonucleoprotein polypeptide E)
- SPINK1 (serine peptidase inhibitor Kazal type 1)
- SPINT2 (serine peptidase inhibitor, Kunitz type 2)
- TFAP2C (transcription factor AP-2 gamma)
- TFRC (transferrin receptor)
- TIMM9 (translocase of inner mitochondrial membrane 9)
- TM9SF3 (transmembrane 9 superfamily member 3)
- TOP2A (DNA topoisomerase II alpha)
- TXLNA (taxilin alpha)
- TXNRD1 (thioredoxin reductase 1)
- TYMS (thymidylate synthetase)
- UBE2S (ubiquitin conjugating enzyme E2 S)
- UBE3C (ubiquitin protein ligase E3C)
- VAPA (VAMP associated protein A)
- VAPB (VAMP associated protein B and C)
- WIPF2 (WAS/WASL interacting protein family member 2)
- XBP1 (X-box binding protein 1)
- YBX3 (Y-box binding protein 3)
- ZMIZ1 (zinc finger MIZ-type containing 1)
- ZNF217 (zinc finger protein 217)
- ZWINT (ZW10 interacting kinetochore protein)
